ASNS
Homo sapiens, Harmonizome dataset LINCS L1000 CMAP CRISPR Knockout Consensus Signatures

asparagine synthetase (glutamine-hydrolyzing). The protein encoded by this gene is involved in the synthesis of asparagine. This gene complements a mutation in the temperature-sensitive hamster mutant ts11, which blocks progression through the G1 phase of the cell cycle at nonpermissive temperature. Alternatively spliced transcript variants have been described for this gene. [provided by RefSeq, May 2010] (NCBI Entrez Gene Database, 440)

Link: https://ncbi.nlm.nih.gov/gene/440
Set type: gene perturbation
Association: gene-gene associations by differential expression of gene A following perturbation of gene B
Measurement: gene expression by L1000 assay

Increased expression (250):
CHAC1, PROM1, IFIT1, IFI27, SIK1, MAP7, UBE2L6, ISG20, KRT7, DDIT4, JUP, CDKN1A, ECM1, SAT1, LXN, MMP1, IFI6, IFI44L, RPS4Y1, PAPSS2, ARHGEF2, ATF3, YPEL5, SOCS2, WARS1,
ARMCX1, MLPH, ATP6V1D, SARS1, ADM, BASP1, DDIT3, KCNJ15, CXCL11, IFITM3, GALNT14, SMAD3, IFIT3, LGALS3BP, INSM1, NT5E, MMP10, DNAJA3, SCGB2A1, NUPR1, PHGDH, PPP1R15A, CXCL12, AMIGO2, DEPP1,
SERPINB1, L1CAM, TM4SF1, TRIM22, STX7, GADD45A, RSAD2, XBP1, MBL2, NFIL3, CTSD, TIMM22, VEGFC, CTBP2, IFITM1, TP53, HMGA1, GABRP, MX1, IER5, MVP, OAS2, DRAM1, DDX60, IFI44,
BEX4, RHOB, GRN, CAST, STOM, TSPAN4, PTK2, GPX3, CSRP1, EXT1, LAMC2, TSC22D3, TUBA1A, HERC6, ZFP36, S100A9, IFIH1, MLLT3, SLC2A10, LARP6, KRT15, OPTN, ADAMTS1, CXCL9, CD59,
ORAI3, ANXA3, EHF, AMDHD2, VLDLR, BAZ2B, TUFT1, S100A14, CRABP1, C14orf132, SLC38A2, AKT3, SLC7A1, OASL, CD44, CXCL10, BTG1, PFKM, GULP1, H2BC5, TCTA, GSK3B, INPP4B, SORBS3, CLTB,
SNCA, RIGI, INA, GJA1, GGT1, SMPDL3A, S100A8, MX2, MGLL, SERPINB5, PSMB8, TNFRSF12A, GRB10, TNFRSF10B, PSMB9, PERP, GRB7, USP18, CHGB, IDO1, INHBA, MAFF, OXA1L, ANXA4, GPNMB,
FOLR1, RABGAP1L, CRISP3, KANK1, H1-2, GSTP1, RAP1GAP2, IFI35, JUNB, NVL, EMX2, PLK2, ASS1, H2AC6, PLPP3, ATP9A, SH3BGRL, BBX, PSAP, ISG15, RRAGC, ATF4, GBP2, MOSPD1, KLK5,
NPR3, SLC38A1, PFKP, QDPR, FOSL2, CD79B, FOSB, CXCR4, MEST, LRP2, BECN1, NR4A2, GABARAPL1, OAS1, CCNB1IP1, ASNS, TXNIP, PACSIN2, MT1HL1, GNAS, AP2B1, CD34, RCAN1, METRN, ABLIM1,
ZNF33B, PCK2, XAF1, TP53I3, TNFSF10, SMURF2, PLAU, VEGFA, IGFBP6, OLFML2A, BEX3, HOXB7, NUAK1, CFB, BBOX1, TCEAL4, FTH1, EIF1, SLC25A6, KLF9, MBOAT7, TMEM140, GSTM3, DHX32, GALC,
DNAJC12, IFIT5, APOL6, TNFAIP1, GYPC, ZBTB38, SAV1, PIP5K1B, CAPN3, TUBA4A, HCP5, MT1G, SCG5, TRAF3IP2, TNFSF4, MAP1LC3B, COL4A5, KRAS, TPM1, HLA-F, ICA1, SERPINB2, KLF2, NRIP1, FOSL1

Decreased expression (249):
MAGEA3, LEF1, THBS4, PRDX2, COL14A1, MAGEA12, NUSAP1, TNC, XIC, SERINC5, IGFBP5, PRKDC, LSM5, LAMP5, NFATC3, LCP1, GATM, POLE2, HOXC6, EIF4G1, F13A1, PLA2G2A, SCD, AEBP1, PCSK5,
CADM1, SLIT2, FGFR3, MAD2L1, TMEM255A, PRKCB, PBX3, BARD1, APOB, GGH, HP, NPTX2, SERPINF1, TMT1A, TMEM100, KCTD12, LYPD1, CXCL14, TSPAN7, PDIA4, KIF20A, NLGN4X, BIRC3, OIP5, SPTAN1,
ADGRL2, DBF4, MCM7, VCAN, PBK, TUBB2A, SKP2, ATAD2, GATA2, SYBU, ST6GAL1, AMFR, CROCCP2, TBL1XR1, CTSZ, CSF2RB, NMU, RRM2, MDFIC, SPINK1, CNN3, TRRAP, RPA3, SIRT3, AOPEP,
LRP12, CDH2, ANPEP, HMGCS1, HELLS, GINS2, DHRS2, COL15A1, FABP1, CCL20, SORBS1, USP7, COL6A2, RAMP1, C8orf33, CACYBP, NCAPD3, PMM2, LRP4, GUSBP3, CHI3L1, ZBTB20, KIF14, MCM5, SEC61G,
NID1, SLC16A1, PRKCA, TMEM70, DMBT1, MMP12, DHCR24, RARRES2, SDC2, UBR5, BAMBI, TWIST1, PLBD1, PDZD2, CLEC11A, SORD, IL27RA, TRPM4, IGF1, SCAMP1, EMP2, PTPRZ1, BGN, CPOX, ANP32E,
SFRP4, MAFB, MSANTD2, TFF3, POGLUT2, PGGHG, ACAD8, CCL2, SLC39A6, CHN1, THAP11, FADS1, CEP55, CHI3L2, ZNF652, MAOA, SQLE, OLFM1, SDHAF3, MMD, EGLN3, INSIG1, CTNNAL1, CREBZF, IPO5,
PSD3, HNRNPA0, IGFLR1, JPT1, HNRNPA2B1, PON2, STK17A, MDK, TMEM38B, FTO, PCOLCE, TMEM109, TSEN2, RASA4, CCNE2, UBL4A, SERPINA1, KLF5, CAV2, MTERF3, LMNB1, SERPINA3, HSD11B1, HEATR1, BAG2,
QKI, ABCC3, RUFY3, ELN, KCTD5, SCARB1, NAE1, PWWP3A, CFI, CSPG5, PLCB3, KIF18B, ABHD3, HEATR3, PRRX1, HNRNPR, OLFML2B, HMGB1, RDX, NAA40, ATP8B1, ITGAE, IFNAR2, SLC1A3, SMC2,
PAICS, C1R, NRN1, CCNB1, RUNX3, APOC2, SAA4, NLRP2, FCER1A, FCER1G, MYH11, SNRPA1, CDO1, LBR, S100A10, LYZ, SLC27A3, ANKRD10, CD320, PTN, FABP5, SRSF1, DHRS11, S100A2, SDHD,
SLC19A1, DPYSL3, DIRAS3, BUD23, HMGCS2, GPC3, ITGA4, PAPSS1, RAD21, NPM3, TTK, GPSM2, FGB, IL17RB, SLC26A2, SLC26A3, POP7, GSTA4, EVL, BLTP3B, GSTT1, HS3ST1, MYBL1, PDSS1
